Copanlisib Modulates Hair-M Transcriptome GSE137325 1
Homo sapiens, Enrichr library RNAseq Automatic GEO Signatures Human

Study: GSE137325
Set type: genes differentially expressed between conditions of a GEO RNA-seq study

Up-regulated or higher (250):
FBXL20, TNFRSF11A, SERPINI1, IRF1, TTC21A, SMAD3, B4GALT1, DAAM1, EVI2B, SYNE2, ETV7, LBH, ZNF862, GIT2, PIGC, ELK3, RNF152, DEPP1, IPCEF1, CD38, PAN2, ATM, SEC14L1, WASHC2A, RNF144A,
LMBRD1, TLR6, STK38, TMEM140, ZER1, TPBG, TNRC6B, PDE4B, KMT2A, TRBC2, BTG1, C14orf93, OTUD5, RASSF6, PLEKHA2, PCDH1, GBP2, BCAS4, SLC44A2, PTPRU, RASGRP3, RAB29, GCSAM, SOS2, MARF1,
VWC2, SLC35E2B, CMTM7, CCNG2, OSBPL9, SMIM3, RIPOR2, TLE1, RP11-213G2.3, OGA, ZDHHC4, SEPTIN6, GPR146, CTDSP2, ZNF821, CYTH2, TSC22D3, TSHZ1, LAMA4, UBE2H, SMARCA2, HDAC7, KDM3B, IL17RB, MKRN1,
CHMP1B, NUAK2, ZNF101, CDS2, IFNAR2, RUBCNL, SP1, CFLAR, ATP6V1G2, ZDBF2, C12orf42, PHF21A, TMOD1, ITM2B, CPNE3, CCDC28A, CHST2, TCP11L2, PIM2, AGO4, SCARB2, CALCOCO1, APH1B, BMP4, SGMS1,
ST3GAL1, ORAI3, WWC3, TMX4, RBL2, WHRN, YPEL3, RCSD1, TCAF2, MAP3K8, SLC35D2, VIPAS39, NREP, BRD8, USP3, NCF1C, HBP1, LRP1, SOX4, FOXO4, TMSB10, FRMD4B, AFF1, BTNL9, CDKN1B,
MR1, PIK3IP1, ACRBP, NSUN7, ALAD, BSDC1, NMT2, IKZF2, NATD1, YPEL5, TSPAN14, TLCD5, BLK, ABTB1, PTGR3, IFT140, GPER1, CXCR4, CAV1, VPS26B, TK2, ZC3H12D, IL13RA1, RP11-61L23.2, AUTS2,
KLF13, TAF8, RAB11FIP4, ZFYVE1, MAP3K5, ULK1, TTC32, IL10RB, TMEM59, RFFL, MCL1, IGBP1, BTN3A3, PNRC1, ACP6, DRAM2, IGHG1, GAB1, ZNF462, GTF2IRD2B, IFITM1, WIPI2, CMTM6, MAP3K1, ATP2B4,
PALM2AKAP2, ETS1, PBXIP1, HERPUD2, RNF19B, YPEL2, PIAS1, ZNF33B, TGIF1, THBS3, AUH, TPRG1L, NCF1, NCF1B, CILK1, BMF, MFHAS1, SLC22A23, FLT3, AICDA, GKAP1, TUT7, TSPAN33, KLHDC2, ANKRD13A,
CYTH1, KLHL24, PCMTD1, CRTAP, PIK3CG, PIK3R5, LETMD1, TCF4, TP73, COQ8A, TMT1A, SEMA4B, IL3RA, RAB37, WWTR1, ASXL1, SNX29, IL15, WASHC2C, CDC42SE2, SCPEP1, CAMK1D, SPATA31D1, PDE4D, ETV6,
TP53INP1, ATOSA, ING4, CDC42EP4, SATB1, IRF4, CEP68, ADHFE1, IGF1R, HCG27, HSD17B11, CYS1, PKIG, RETREG3, N4BP2L1, MYO3B, MARCHF8, NUMA1, DCAF8, SMIM10L2A, STK17A, HOXB3, GMFG, HEXIM1, TXNDC11

Down-regulated or lower (250):
ABCF2, AC008984.6, ACACA, ACLY, ADCY3, ADGRE2, ADRA2A, AIMP2, ALDH18A1, ALDH1B1, APLP2, ARMC6, ARPC5L, ASNS, ATAD3A, ATAD3B, ATP1B3, ATP7A, B3GNT2, B4GALT2, BAG2, BCAR3, BOP1, BYSL, C1QBP,
CARNMT1, CCDC86, CCL20, CCL3, CCND1, CCT2, CCT4, CCT5, CCT6A, CH507-9B2.5, CLN6, COA4, CRELD2, CTH, CTPS1, CYCS, DCAF13, DCTPP1, DDX56, DESI1, DGKI, DHCR24, DHCR7, DNAJA3, DNAJB5,
DTD2, DUSP10, DUSP5, E2F4, EBNA1BP2, ECE1, EEF1E1, EEF2KMT, EGR1, EGR2, EGR3, EIF3C, EIF4E, EIF4EBP1, EIF4G1, EIF5A, EMG1, ENTR1, FABP5, FAM86C1P, FAM86DP, FARSA, FASN, FOSL1, GALE,
GCNT1, GEM, GEMIN4, GEMIN5, GFOD1, GOLIM4, GPATCH4, GPD1L, GPR3, GRPEL1, HDAC2, HK2, HNRNPAB, HNRNPF, HOMER1, HPDL, IARS1, IDI1, IFRD2, IMPDH1, IPO4, JPT1, KANK1, KCTD12, KIF26B,
LETM1, LRP8, LYAR, MARS1, MARS2, MDN1, METTL1, MIOS, MREG, MRPL17, MRTO4, MSTO1, MYBBP1A, NAB2, NCS1, NIP7, NIPA2, NIPAL4, NME1, NOC2L, NOL6, NOLC1, NOMO2, NOP14, NOP16,
NOP2, NOP56, NRROS, NUDCD1, NUP188, OCSTAMP, ODC1, PA2G4, PAICS, PAK1IP1, PDCD11, PDCD2L, PDP2, PELO, PFAS, PFKFB3, PGM2, PHLDA1, PIK3R1, PINX1, PLK3, PNO1, PNPT1, POLR1A, POLR1G,
POLR3B, POLR3G, POP1, PPAN, PPP1R14B, PPRC1, PRMT3, PRMT6, PRPF19, PSAT1, PSMD11, PSME3, PTPN7, PUM3, PUS7, PYCR1, PYCR3, QPCTL, RABGGTB, RDH11, RFK, RGS16, RIOX2, RP4-738P11.4, RPIA,
RPL22L1, RRP12, RRP1B, RRP7A, RRP9, RRS1, SAPCD2, SELENOI, SENP3, SH2D2A, SH3PXD2B, SIGMAR1, SLC17A9, SLC19A1, SLC25A13, SLC25A19, SLC25A32, SLC25A33, SLC29A2, SLC31A1, SLC38A12, SLC38A5, SLC4A7, SLC7A11, SLCO4A1,
SNRPD1, SPRED1, SPRY4, SQLE, SRF, SRM, SRPRB, SRSF1, STEAP3, STRAP, STUM, TAF13, TAP2, TCOF1, TCTN3, TET2, TIMM17A, TIMM50, TIMM8A, TM4SF19, TMEM109, TMEM38B, TNFRSF18, TNFRSF21, TNFRSF4,
TOMM34, TOMM40, TOMM5, TRIB3, TRMT1, TSLIG3A, TTLL12, TTLL4, U2AF2, UBE2G2, UCK2, URB2, VLDLR, WARS1, WDR12, WDR36, WDR46, XCL1, XCL2, XIRP1, XPO5, XYLT1, YIF1A, YRDC, ZC3H12C
